Organism: Homo sapiens
Source: Harmonizome dataset NIBR DRUG-seq U2OS MoA Box Gene Expression Profiles
Set type: drug perturbation
Association: gene-drug perturbation associations by differential expression of gene following drug perturbation
Measurement: gene expression by RNA-seq

Increased expression (152):
FKBP1A, SCARA3, RPL18A, KISS1, LSM7, LGALS3BP, THOC6, MYL6, PFN1, RPL28, VIM, ATP6V0B, MYL2, VAPA, C19orf33, HDAC5, RPS21, IFITM3, CDC20, NDUFA11, UQCRQ, HMGA1, TGM2, FAU, RPS5,
RHOG, RPS9, RPS28, COX8A, IDH3G, LGALS1, ALPL, SCO2, SELENOW, RPL35, AP2S1, SAA2, TNNI3, RPLP2, ZNRD2, IFITM2, RPS15, TIMP1, CLTB, CIB1, TRAP1, IFI27L2, PSMB3, GRINA, SELENOM,
RPS29, PKIG, MVP, LINC02762, VPS28, FES, RNF145, ARPC4-TTLL3, GUK1, SHMT2, ROMO1, EIF3G, TSPAN4, MFGE8, SCAND1, EIF5AL1, NDUFS8, FKBP1C, ARL2, COX7C, UBC, AGTRAP, ZMPSTE24, ZNF740, POLD2,
GET3, SNRPA, SKP1, TSPO, POLR2I, MAPK12, RPL15, PRRX2, SPHK1, ATP5F1D, PSMB5, CLEC11A, ASL, KRT18, FXYD5, C12orf57, GAPDH, PPIB, VMP1, RPLP1, APRT, MMP9, PSMB1, ERI3, PHPT1,
YIF1A, PHC2, PGP, DPM3, TMEM238, DESI2, EIF3K, PLEC, NNMT, ASPSCR1, SH3BGRL3, SNU13, PPP4C, RPL37A, PPP1CA, MT2A, SSR4, LGR5, ST3GAL4, SYTL3, TMEM160, TYMS, CRYAB, MDH2, ATP5F1E,
GOLT1A, OAZ1, FUOM, PIH1D1, PTP4A3, UPP1, NDUFS7, LY6K, RPS23, BUD31, CPNE2, ITGB5, ID3, SNRPD2, UXT, RRP7A, DPM2, CCNI, RHOF, NTRK1, C8orf33, KRTCAP2, GNB2, RPS3, EGR2,
RNF114, RPL18

Decreased expression (326):
DHRS2, KIAA1191, MCM3AP, VMA22, ISCA1, BET1L, NEFL, TXNRD1, PGK1, TAF13, SRF, DNAJC5, HNRNPA2B1, NDN, DYNC1H1, LARP6, HSPA1A, MIMS1, TUBB2B, HNRNPAB, HJURP, SNRPB2, STRIP1, HNRNPD, CCND2,
PCBP1, SPARC, NENF, KHDC1, SF3B3, CRKL, MRPL21, HSPA8, RHNO1, EIF2S2, ZNF706, CCZ1B, TVP23C-CDRT4, DERL2, SGSM2, ATP6V0C, ISCA2, MSMO1, DHODH, TTI1, RAN, PRAME, ST13, FUNDC2, PLK2,
CBX1, ZMIZ1, ST20-MTHFS, IER5, CLU, PNMA1, YBX3, USP48, DNAJB11, DNAJC9, ANKRD2, FTL, SNAPC1, MARCKSL1, ANXA2, CLIC4, RNPS1, NOA1, XPO1, COTL1, RTRAF, TUBA1B, CALD1, CNN3, DDIT4,
NCOA5, ELAVL1, NDRG1, EEF1A1, FEN1, ZCCHC3, NOL9, RBM3, STRA6, RABEP1, SDHC, PCF11, TPM1, ACKR3, APBB2, NEDD4, PRXL2C, TSEN34, TUBB6, TRIM7, KPNA1, PSRC1, FBXO17, NDUFAF8, RPS3A,
INHBA, RPS7, PRDX3, BLMH, SMIM20, SRD5A1, SFI1, EFTUD2, AFG3L2, SAFB, CHERP, STN1, FBXO31, RWDD2B, HAX1, PCNX4, GJD3, C8orf88, ITGA7, PRELID1, SDHB, ATP5PF, HNRNPF, CCNQ, TXNL4A,
ATP6V1G1, YRDC, CNDP2, MAGEA11, EIF3I, RAB8B, UBL4A, FAM120A, SELENOS, NAT10, ITM2C, PORCN, SYNJ2BP, RCL1, TTC39C, ZNHIT6, XAGE1A, SMOX, CCDC163, METTL5, MAGEF1, ARHGEF18, OGA, WDR1, VAV2,
KRT10, MED24, NME1-NME2, IDH2, TMEM200C, SEC22A, TOMM5, ATAD5, YKT6, LBX2, MCMBP, SAE1, LAPTM4A, ADGRG1, SRXN1, C16orf95, TPT1, TXN2, HLA-B, SRP14, TERF2, RNF25, GALNT17, FITM2, CAPZA1,
CNOT10, CDC42EP4, ARPC1A, DPY19L1, WTAP, RCAN1, MND1, KIAA1671, MED10, S100A10, ZNF451, ABAT, JPT1, KHK, CLSTN3, MOGAT1, RSU1, HERPUD1, CELF1, PARP1, PIGW, ZNF689, COX17, CYTL1, IGF2R,
PRKCA, GXYLT2, PEA15, RAB21, NIPSNAP3A, RNASE3, MAP3K13, GSN, LRRC47, CMPK1, NLRP2B, GANAB, SNRPC, ADGRA3, HNRNPC, SUMO2, LSG1, CSTF2T, TMEM167A, PDCD5, MORF4L2, TWSG1, ADORA2A, NASP, ORAI2,
ZNF343, PRPS2, ALKBH4, LTO1, S1PR3, THYN1, CHD8, ILF3, PKN2, PDZD11, LMO4, GAREM2, ARF1, ACO1, HNRNPR, STX16, TTF2, RHOB, WDR45B, ALG2, EPN2, LPCAT1, NEK6, BMP5, PPP1R15B,
TLCD3A, TMEM94, IFT46, UGP2, YTHDF2, APLP2, SENP5, TEAD2, CHRFAM7A, ERCC3, GNAZ, NAIF1, BCL2L2, HSP90AB1, MDP1, TMED10, TLNRD1, SPNS1, CA12, EPOR, TMEM255B, CHCHD1, TSR3, CTDSP2, KIRREL1,
ALKBH3, GNPDA1, CMSS1, SLC30A1, CCT5, DAGLA, FGFRL1, GAK, SRI, PCYOX1, POLE4, UBFD1, NUP62, CDAN1, CPA4, RDH14, DNMT1, ALG1, PFKP, HIF1A, CREB5, RPS4X, HNRNPA1, C15orf61, GLRX3,
RABGAP1, DCUN1D3, SMAD7, TADA3, SPOP, DLAT, AGFG2, KIF20B, DUSP12, MCAM, G3BP1, CCAR1, TMSB4X, FSCN1, RABL2A, MTMR9, FKBP15, POTEF, LPIN2, TTPAL, PFDN1, TMEM184C, NFATC3, LRRC20, DNAJB6,
PHF20L1

Set: AE-06-FY47_10uM
Dose=10uM, Xamoterol, ADRB1 agonist targeting ADRB1 (Novartis, 155774)
Link: https://pubchem.ncbi.nlm.nih.gov/compound/155774
